# YBX3 (DataSet_02_098)

Organism: Homo sapiens
Source: KnockTF
Method: differential expression after knockdown or knockout of a transcription factor or cofactor; direction is not given

Most changed genes, in the source's order (500):
NCAM1 SLC16A12 CFP FLT1 RAB3C MAP2 COL25A1 ZFHX4 CYRIA FLNC CC2D2B MUC5B RBM11 PNMA2 HAPLN4 KRT12 BTNL9 SEMA3C PSORS1C1 SLC7A8 SLC8A2 MAP6D1 SLC1A3 KCNH3 SYTL5
GPR61 PRKX LOC440910 PRKG1 TRPM2 CCDC144A TNFSF15 OR2A12 BMP6 LCN8 PRDM6 KLF2 DDX60 KEL S1PR4 DPYSL3 RNF150 FBXW10B NBPF15 TNC MEFV ADAMTS17 HYDIN ALPL TTC24
CARD16 PDE8B RBM20 MGC16275 IL15 GRIN1 ACTN2 GPR63 RNF112 KCNC1 EML5 NIBAN3 NAALADL2 SLC17A8 C16orf46 ATP6V0D2 CTNND2 FOXD4 SYCP2 LOC100133920 TG FADS6 FUZ SLC45A2 MRAP
HS3ST3A1 PSD2 FSIP1 CCDC144BP ADAMTSL3 FOXH1 SERPINA12 SAMD12 NKAIN2 ZNF521 TRIM31 DNMT3L NOXO1 ENOX1 DLX3 FFAR2 ADCY10 CHD5 ARHGAP4 SLC25A34 PTENP1 BHLHA15 CNTD1 HLA-DPA1 SYCE1L
SLC26A8 AKAP14 ADAM23 IGFBP5 PI15 MSTN FHAD1 GABRA2 CLEC18C GGT6 ZNF320 NPW LRRK2 CD8B LCE1E ESRP1 EPSTI1 P4HTM ACTA1 DMC1 BACH2 ANOS1 EPB41L3 TRIM9 HTN1
PPP1R1B EMB ARHGEF33 NPPB CRISPLD1 FAM167B ATP2A3 COL17A1 RNF180 MAMLD1 PAGE4 TMEM232 RRN3P2 WIPF3 ABCA12 NRSN1 SLC16A9 RCAN2 C9orf153 NHS NOXA1 SLC35F1 LHFPL5 SFMBT2 FLJ16779
PHLDA2 GEM P2RY6 LOC100288570 SPOCK1 TMEM121 CLIC2 FA2H CLDN14 DRC3 HMGCS2 TLX1 BHLHE41 IFI27 RASL10A NKX3-2 PHACTR1 TSLP LGI3 COL3A1 CD52 TUSC3 GPD2 EGF ENKUR
ANKK1 HOXC9 CSF3 RAB34 CLEC4A AMOTL1 RAPSN GRIP1 MDH1B ANKRD6 TMEM190 CRIPTO SYT13 HOXA11 MYO3B CACNA1F ARHGEF10 KLC3 EXPH5 FGF1 ELOVL4 NFATC1 RFTN1 REM2 SLC24A4
MYO1F PXDNL BEND6 FGD5 SVEP1 NHLH1 CAPS2 CCBE1 OR2L2 SNORA22 AKR1C4 SRPX ZDHHC19 PEDS1-UBE2V1 RAB25 TSPAN5 IQSEC2 ZCCHC12 INSL3 GARIN5B SATB1 SLC67A1-AS KRT20 CDHR1 ATP8A2
UGT3A2 NGFR MSMB EPHX4 CHI3L1 CSMD3 ANKRD44 MECOM WLS GJA3 TRERF1 DUOXA1 FAM171B ANO4 TIAM1 CABP1 SHOX2 FAM66C MRAP2 MYO15A TEX15 TAS2R13 ANK1 FBXO24 TMEM200A
TCEAL7 CCDC74A SEL1L3 PLP1 SNAI2 WNT8B GDF1 PXT1 VANGL2 TSSK4 HLA-DOA HBA1 SPDYC CYTH4 DAAM2 DGCR6 PSG1 LIME1 PCSK1N PALM2AKAP2 GNAO1 SLC10A6 TCF24 IP6K3 MYO1G
LOC440895 SPNS3 F13B ODAD1 UFSP1 BCL2A1 CLDND2 LAG3 SYTL4 MTMR8 TNFSF13B SELPLG MAK PCDHB7 C10orf95 PMEPA1 SACK1C PRKCG PKDREJ PLCB2 MSN HTR7 BEST1 KCNAB1 SH3RF3
VWA3A TMEM151A SSC5D TDRD6 HEPHL1 KLRC4 DNAH2 PBX1 NAP1L2 PARVB HRCT1 DISP3 FOXD4L5 PCDHA9 ESPNP H2BC17 COPZ2 TMOD1 TMSB4X PRSS22 CLEC10A CA2 LRRC2 ANGPT2 GLRB
F12 HGFAC STARD8 NHERF4 KLHL35 OTOA YPEL4 NCKAP5 IKZF2 ANGPTL1 ARHGEF9 RGPD1 RPPH1 ZNF648 SLC1A7 CD79A AQP3 TBC1D30 RASL11B CNN1 DPYS DAND5 ATPAF1 ZNF618 CDKN2B-AS1
STAG3 SPP1 SHROOM4 FZD9 CYP24A1 CYP26A1 HEATR4 SYS1-DBNDD2 CTSO NXPH4 HOXD1 SLC16A7 SCNN1D ZNF257 GRIN3B CCND2 HSPA2 ALDH3A1 KLKB1 UGT1A6 ACTN3 PLA2G2A PRKAR2B CNTN1 KCNH4
SPEF1 RASL12 SLC1A1 COL12A1 COL21A1 CD93 FGL2 KIF1A LIN28A ADAM20 SCN7A SCN2B FRMD1 FGF19 B4GALNT2 WNT10B CDK5R2 ZNF467 H2BC18 OR2J3 AQP1 PCDHGA3 GPT MMEL1 ARL4C
ZNF488 GULP1 KRTAP3-1 ABCA4 IFITM1 PARP8 MMP1 MUC13 LYNX1 RFPL2 DNAH5 GNG12 DBIL5P LRRC49 SLC38A8 LINC02880 LRP2 RPH3A KLHL4 GJA9 ZNF837 SAMSN1 DPEP2 KCND3 DNAH12
RHCE LOC441666 AKR1B15 ZNF595 CASKIN1 CXCR4 KRT37 ITIH4 NR1I3 MYH7B PRM1 ZBTB20 SCARF1 TNFSF14 MT1G CLEC18B EYS KRTAP5-9 NAV3 CDCP1 NR3C2 NTN1 HCN2 ADCY4 OR2A20P
CFAP184 FUT2 CFAP65 SELL CYP8B1 TECTA RHPN1 PRF1 ZNF782 XIST CPA4 ANKRD53 TRIM7 MYLK4 SRPK3 PRR22 H3C2 H3C7 APOLD1 SESN3 SDCBP2 FCRLB HTR1D RPL21P28 NOVA1
GSTM1 ETS1 SLC11A1 FCGR2A CACNA1D A1BG MSLN NRN1L IFITM4P CYP39A1 PLCH2 LRRC36 ALDH1A2 SCAND1 TIE1 CCDC85B ST8SIA5 SRI TLR1 GPD1 SLC13A3 MCHR1 LAMC2 MOXD1 CCL22
